Organism: Homo sapiens
Source: Harmonizome dataset Tahoe Therapeutics Tahoe 100M Perturbation Atlas
Set type: drug perturbation
Association: gene-drug perturbation associations by differential expression of gene following drug perturbation
Measurement: gene expression by RNA-seq

Increased expression (100):
- VIM (vimentin)
- FTL (ferritin light chain)
- RPS12 (ribosomal protein S12)
- SOD2 (superoxide dismutase 2)
- HLA-B (major histocompatibility complex, class I, B)
- ADM (adrenomedullin)
- UGCG (UDP-glucose ceramide glucosyltransferase)
- RPL37A (ribosomal protein L37a)
- IER3 (immediate early response 3)
- SPARC (secreted protein acidic and cysteine rich)
- B2M (beta-2-microglobulin)
- MT2A (metallothionein 2A)
- CADM1 (cell adhesion molecule 1)
- RPS3 (ribosomal protein S3)
- HDAC9 (histone deacetylase 9)
- LDHA (lactate dehydrogenase A)
- RPS8 (ribosomal protein S8)
- RPS6 (ribosomal protein S6)
- TPT1 (tumor protein, translationally-controlled 1)
- NAP1L1 (nucleosome assembly protein 1 like 1)
- FBXO32 (F-box protein 32)
- SQSTM1 (sequestosome 1)
- HLA-E (major histocompatibility complex, class I, E)
- HNRNPA2B1 (heterogeneous nuclear ribonucleoprotein A2/B1)
- RPLP2 (ribosomal protein lateral stalk subunit P2)
- WTAP (WT1 associated protein)
- SFTPA2 (surfactant protein A2)
- HIVEP2 (HIVEP zinc finger 2)
- SCD (stearoyl-CoA desaturase)
- RND3 (Rho family GTPase 3)
- CTSD (cathepsin D)
- RPL7A (ribosomal protein L7a)
- TRIO (trio Rho guanine nucleotide exchange factor)
- RPL26 (ribosomal protein L26)
- PABPC1 (poly(A) binding protein cytoplasmic 1)
- RACK1 (receptor for activated C kinase 1)
- RPL5 (ribosomal protein L5)
- NEDD4L (NEDD4 like E3 ubiquitin protein ligase)
- EIF1 (eukaryotic translation initiation factor 1)
- RPL31 (ribosomal protein L31)
- HLA-A (major histocompatibility complex, class I, A)
- IFITM3 (interferon induced transmembrane protein 3)
- RPS13 (ribosomal protein S13)
- RPL36A (ribosomal protein L36a)
- RPL9 (ribosomal protein L9)
- RPS25 (ribosomal protein S25)
- KYNU (kynureninase)
- SOX9 (SRY-box transcription factor 9)
- RPL35A (ribosomal protein L35a)
- IFI6 (interferon alpha inducible protein 6)
- SPAG9 (sperm associated antigen 9)
- CALR (calreticulin)
- ABTB2 (ankyrin repeat and BTB domain containing 2)
- ZSWIM6 (zinc finger SWIM-type containing 6)
- ENO2 (enolase 2)
- RPL12 (ribosomal protein L12)
- ZMIZ1 (zinc finger MIZ-type containing 1)
- PCBP2 (poly(rC) binding protein 2)
- ABL2 (ABL proto-oncogene 2, non-receptor tyrosine kinase)
- RPL37 (ribosomal protein L37)
- HILPDA (hypoxia inducible lipid droplet associated)
- KTN1 (kinectin 1)
- INTS6 (integrator complex subunit 6)
- TIMP2 (TIMP metallopeptidase inhibitor 2)
- UBE2H (ubiquitin conjugating enzyme E2 H)
- PPP1R15A (protein phosphatase 1 regulatory subunit 15A)
- CTSA (cathepsin A)
- BRD2 (bromodomain containing 2)
- LRRFIP1 (LRR binding FLII interacting protein 1)
- RPL4 (ribosomal protein L4)
- DSCAM (DS cell adhesion molecule)
- NACA (nascent polypeptide associated complex subunit alpha)
- PTMA (prothymosin alpha)
- GADD45B (growth arrest and DNA damage inducible beta)
- HERC4 (HECT and RLD domain containing E3 ubiquitin protein ligase 4)
- RBCK1 (RANBP2-type and C3HC4-type zinc finger containing 1)
- HNRNPH1 (heterogeneous nuclear ribonucleoprotein H1)
- RPS17 (ribosomal protein S17)
- ERBIN (erbb2 interacting protein)
- RPL7 (ribosomal protein L7)
- MORF4L2 (mortality factor 4 like 2)
- NFKBIA (NFKB inhibitor alpha)
- RPL36 (ribosomal protein L36)
- RPS10 (ribosomal protein S10)
- RPL13A (ribosomal protein L13a)
- RPL11 (ribosomal protein L11)
- MYOF (myoferlin)
- OGA (O-GlcNAcase)
- WSB1 (WD repeat and SOCS box containing 1)
- RPS19 (ribosomal protein S19)
- RPL27 (ribosomal protein L27)
- RPL19 (ribosomal protein L19)
- RB1CC1 (RB1 inducible coiled-coil 1)
- IFITM1 (interferon induced transmembrane protein 1)
- TMSB10 (thymosin beta 10)
- RAB7A (RAB7A, member RAS oncogene family)
- RPL23 (ribosomal protein L23)
- ZHX2 (zinc fingers and homeoboxes 2)
- DDIT4 (DNA damage inducible transcript 4)
- DDIT3 (DNA damage inducible transcript 3)

Decreased expression (100):
- GLIS3 (GLIS family zinc finger 3)
- FN1 (fibronectin 1)
- IQCJ-SCHIP1 (IQCJ-SCHIP1 readthrough)
- AKAP12 (A-kinase anchoring protein 12)
- DCBLD2 (discoidin, CUB and LCCL domain containing 2)
- VCAN (versican)
- CD44 (CD44 molecule (IN blood group))
- COL6A3 (collagen type VI alpha 3 chain)
- HMGA2 (high mobility group AT-hook 2)
- IGFBP3 (insulin like growth factor binding protein 3)
- FRMD4A (FERM domain containing 4A)
- NAMPT (nicotinamide phosphoribosyltransferase)
- BICC1 (BicC family RNA binding protein 1)
- PAPPA (pappalysin 1)
- HSPA5 (heat shock protein family A (Hsp70) member 5)
- THBS1 (thrombospondin 1)
- IMMP2L (inner mitochondrial membrane peptidase subunit 2)
- ABCA1 (ATP binding cassette subfamily A member 1)
- TANC2 (tetratricopeptide repeat, ankyrin repeat and coiled-coil containing 2)
- ITGB1 (integrin subunit beta 1)
- ITGA2 (integrin subunit alpha 2)
- CDH13 (cadherin 13)
- RAI14 (retinoic acid induced 14)
- IL1RAPL1 (interleukin 1 receptor accessory protein like 1)
- AGAP1 (ArfGAP with GTPase domain, ankyrin repeat and PH domain 1)
- EFNA5 (ephrin A5)
- ZMYND8 (zinc finger MYND-type containing 8)
- CDCP1 (CUB domain containing protein 1)
- SFRP1 (secreted frizzled related protein 1)
- UBC (ubiquitin C)
- FAM20C (FAM20C golgi associated secretory pathway kinase)
- MAP3K5 (mitogen-activated protein kinase kinase kinase 5)
- COL1A2 (collagen type I alpha 2 chain)
- ERRFI1 (ERBB receptor feedback inhibitor 1)
- NAV1 (neuron navigator 1)
- GAPDH (glyceraldehyde-3-phosphate dehydrogenase)
- STC1 (stanniocalcin 1)
- SAMD3 (sterile alpha motif domain containing 3)
- ARHGAP22 (Rho GTPase activating protein 22)
- ELL2 (elongation factor for RNA polymerase II 2)
- NT5E (5'-nucleotidase ecto)
- ZBTB38 (zinc finger and BTB domain containing 38)
- IGF2BP3 (insulin like growth factor 2 mRNA binding protein 3)
- TMSB4X (thymosin beta 4 X-linked)
- ASPH (aspartate beta-hydroxylase)
- ADAM12 (ADAM metallopeptidase domain 12)
- PHLDA1 (pleckstrin homology like domain family A member 1)
- PDE10A (phosphodiesterase 10A)
- EXOC4 (exocyst complex component 4)
- EHBP1 (EH domain binding protein 1)
- COL1A1 (collagen type I alpha 1 chain)
- PTPN12 (protein tyrosine phosphatase non-receptor type 12)
- MMP12 (matrix metallopeptidase 12)
- COL4A2 (collagen type IV alpha 2 chain)
- ZBTB20 (zinc finger and BTB domain containing 20)
- MICAL2 (microtubule associated monooxygenase, calponin and LIM domain containing 2)
- DIAPH2 (diaphanous related formin 2)
- TOX2 (TOX high mobility group box family member 2)
- ADNP (activity dependent neuroprotector homeobox)
- PITPNC1 (phosphatidylinositol transfer protein cytoplasmic 1)
- TFPI (tissue factor pathway inhibitor)
- CLMP (CXADR like cell adhesion molecule)
- MAML2 (mastermind like transcriptional coactivator 2)
- THBS2 (thrombospondin 2)
- NRN1 (neuritin 1)
- MSN (moesin)
- TOP2A (DNA topoisomerase II alpha)
- ABTB3 (ankyrin repeat and BTB domain containing 3)
- IQCJ (IQ motif containing J)
- NRP1 (neuropilin 1)
- PTH2R (parathyroid hormone 2 receptor)
- ACSL4 (acyl-CoA synthetase long chain family member 4)
- OSMR (oncostatin M receptor)
- SOX5 (SRY-box transcription factor 5)
- SLC35F3 (solute carrier family 35 member F3)
- ATG7 (autophagy related 7)
- RPL14 (ribosomal protein L14)
- GREM1 (gremlin 1, DAN family BMP antagonist)
- SLF2 (SMC5/6 complex localization factor 2)
- CALM2 (calmodulin 2)
- PTPN14 (protein tyrosine phosphatase non-receptor type 14)
- RGS17 (regulator of G protein signaling 17)
- MKI67 (marker of proliferation Ki-67)
- PSD3 (pleckstrin and Sec7 domain containing 3)
- ZNF217 (zinc finger protein 217)
- TPM4 (tropomyosin 4)
- PHF10 (PHD finger protein 10)
- ANLN (anillin, actin binding protein)
- LAMB1 (laminin subunit beta 1)
- NF1 (neurofibromin 1)
- PRICKLE2 (prickle planar cell polarity protein 2)
- APP (amyloid beta precursor protein)
- PPARD (peroxisome proliferator activated receptor delta)
- FMN1 (formin 1)
- RASA2 (RAS p21 protein activator 2)
- CEP112 (centrosomal protein 112)
- DNAAF9 (dynein axonemal assembly factor 9)
- NCKAP5 (NCK associated protein 5)
- RRBP1 (ribosome binding protein 1)
- SLC25A36 (solute carrier family 25 member 36)

Gene set: LJI308_SNU-423
LJI308 perturbation in SNU-423 cell line (Tahoe Therapeutics)
